# MGS1161 Murine PPARalphaKO age9to12wk heart oral dose fatty acid triolein v control GSE30495

Organism: Mus musculus
Source: Enrichr library SysMyo Muscle Gene Sets
Set type: genes differentially expressed in disease samples or models against controls
Resource: http://sys-myo.rhcloud.com/

Up-regulated or higher (38):
Mt2, Cyp1b1, Pparg, Id3, Ifi202b, Ednra, Gbp7, Hecw2, Cdkn1a, Adamts9, Btnl9, Plin2, Angptl4, Tmcc3, Rsad2, Fkbp5, Tinagl1, Rtp4, Sgms1, Sox18, Acot1, Mcf2l, Gpr160, Irgm2, Pdk4,
Phf11d, Ccn2, Txnip, Ccl6, Ca4, Man2a1, Rbp7, Rasl11b, Plxna2, Mt1, Ucp2, Cmpk2, Sult1a1

Study: GSE30495
